# MAP2K1 knockdown 96h HT29

Organism: Homo sapiens
Source: Enrichr library L1000 Kinase and GPCR Perturbations
Set type: genes differentially expressed after knockdown, knockout, mutation or overexpression of the named gene
Resource: https://clue.io/

Up-regulated or higher (300):
RAB11FIP2, SSTR4, HEXA, CASP2, DHX16, FBXO24, DNAH2, SIRT5, SLC13A2, VPS8, EPN1, RPS6KA6, CAT, ZNF254, COPG1, RORC, NAGLU, NKX2-5, CCR8, CBFA2T2, HECW1, FAM114A2, ZBP1, HDAC6, C1orf50,
TMPRSS2, FOXH1, NOP14-AS1, SPAM1, ADM2, NDFIP1, CCDC81, ZNF839, TREH, LOC646934, DTX2P1-UPK3BP1-PMS2P11, PYHIN1, ATF7, PEX5, HDLBP, PKNOX2, CPLANE2, COQ8B, CGGBP1, DOP1A, TUBG2, APOL2, LRRC36, C6orf120, SLC7A4,
SHARPIN, MPC2, MGAT3, ZNF814, CNOT4, C13ORF41, PSORS1C1, PCDHGA9, HGC6.3, ACOX1, KIAA1654, ZNF205-AS1, HLA-DOA, SAP30L-AS1, MOGAT2, ECH1, C14orf93, SCN10A, SLC6A2, COG2, C1QL1, MED25, ATP2C2, SLC19A4P, GOLGA8G,
HRH2, GRID2, NPY4R, ACLY, GALE, CLEC4E, ITGA10, COL6A2, FAM162A, ZFYVE9, CCDC71, ZNF287, ZSWIM8, SCN7A, IGLV6-57, USP9X, ERBB3, ARHGAP1, IQSEC3, TREML2, EPO, RGL2, GPR45, CHD1L, QPCTL,
DDX27, TPT1, PREX2, MAGEA11, SPATA6, WDFY3, SMR3A, EPHA3, KSR1, KLHL12, TAS2R14, LCT, GPRIN2, BDH1, EPHB2, UBTD1, CACNA1D, ZFPL1, ITPR2, SIX5, ASIC4, GP6, FBXO4, LINC00652, TTPA,
FKBP6, HOXA3, GRM7, AP4M1, DYRK3, GPR162, SAA3P, PADI4, PIK3C2B, NCOA3, B3GALT1, OPHN1, GPR157, ULK2, ZNF221, DCAF13, GUCY2C, PSG9, IL5, TRBC2, INTS3, OSBPL7, H3C6, POU6F1, TEX15,
CHST8, TTC21B, CCIN, ST3GAL5, RPS12, MAP2K5, ARL2BP, VIPR1, GRIN1, SLC22A17, CDX1, ZNF667, ATOH1, CEBPA, DAPK2, NRXN2, ANKRD2, HNF4A, NTN3, EIF2D, RAX, FUT7, ZKSCAN3, GM2A, SDK2,
ING4, VAV3, HIF3A, ASCC2, ENTREP2, SEPHS2, ZNF446, PDE3A, FEM1C, AVP, NEUROD4, PSAP, ACO2, FSCN2, PRKAR2B, MYOZ3, LOC257152, STUB1, TTC38, TSC22D3, ICAM3, ZNF518A, CAPN5, CFAP410, IQSEC2,
MYO1A, SLC7A10, RAB15, SRPK2, SEMA7A, EDA, SNTB2, PKDREJ, KRT83, MAGEL2, ABCA4, MTMR12, KCNJ4, ZNF480, RAP1GAP, CLBA1, SPTLC3, ASAP3, SLC1A6, AMACR, SGCD, KCNK15, AFF2, MMP24, DNAH3,
H2BC15, ARSD, NENF, ALPI, SCCPDH, HADH, ZNF771, CLCN2, ADAMTS7, PLEKHG6, ZNF280D, PRSS23, RPL13, SLC16A10, FAM174B, CDX2, ABCC6, ANKFY1, PRLH, NUP133, FOXO4, TTC12, TMEM63A, FLJ21369, KLHDC2,
FN3K, TCTN1, ST3GAL4, ALDH1L1, KIAA1661, DNAAF1, YIPF6, PPARA, TAS2R4, SESN1, ADGRG3, ZHX3, RPL7A, RPA4, MR1, POU3F2, EPHA5, SLIT1, POLI, PVT1, PIP5K1B, SPN, OR7E24, CC2D1A, FBXW10B,
GON4L, IDUA, FLJ11710, HLA-DMA, RPS13, TAAR2, MAST2, MYH14, RNF2, ABCC9, KIF2A, ZFP2, NCOA2, NKX3-2, KIF13A, FAM76A, TLL2, OSBP, CYP2U1, KIF25-AS1, NF1, ACSBG2, ZIC4, PCDHA10, PAX8

Down-regulated or lower (300):
TUBD1 PCIF1 TFAP4 PLSCR2 UMPS GK3 KNL1 KRR1 GCGR KRT35 DENND4A TEDAR PLOD3 LOC100287483 TRAIP OR10C1 ZCCHC4 TMEM222 BTBD7 LONRF3 SCAND2P FRS3 CD58 TMC7 ASB4
HNRNPA3P1 ADAM20 MYO3A GPLD1 RFX3 GNAI3 CHRNB3 JMJD6 CACNG5 CRK ZIM2 EDRF1 LPAL2 MIA2 PARD6B LAMB4 JPT2 CACTIN INPP1 PAF1 DDX19A SMAD9 ERCC6L NUP188 LARP1
ANKS1B DNMT3L ZC3H7B EEF1A1 ANXA2P1 BMP10 LOC100130741 LMX1B ZKSCAN5 PDS5A TAS2R7 RBMY2FP AOC2 CFL1 AIMP2 MRPS16 EXOSC9 TES IKZF4 CDC45 SPATA31F2P ZNF142 EYA3 ZZEF1 KRT37
MAGEB4 DDX51 KCNJ14 DR1 WRAP53 CTNNAL1 ZNF3 KRTAP9-9 ALOXE3 LOC100131510 MIS18A VAV2 LILRA5 FOXN1 LOC57399 PLSCR3 LRRC20 MAGOH2P ALDOAP2 FASLG LINC00588 WDR4 SLCO1A2 WDR25 PRKN
FETUB POU3F4 RANGAP1 BRF1 AGBL3 IFNA2 HCRTR1 GJB3 GRK2 MYD88 RPL24 SLC26A1 NOL10 IRS4 RBM19 DRD3 LILRA3 CHAF1A KRTAP4-7 AVPR1A BMP8A DDR1-DT ZBTB7A DDAH1 ATP8B3
SAFB2 PDE12 ELOA2 RPUSD2 TOP3B DDX31 C1orf159 ULK4 KMT2D SDC1 LILRP2 TIMELESS NPC1 RPS3A PHF2 CINP RBM34 TXNRD1 IL22 NKX6-1 ADAM18 CDK7 AFG2B NSD2 FAM186A
VHL OTUD7B PDPK1 PHLDA2 S100A13 SNRNP27 IFNA1 FOXE3 HTR4 ARR3 GBX2 RARS2 FAM204A GNGT1 PMCHL1 KCNAB3 STEEP1 FOXL1 IL17A NRL FAM224A LY6G6E TAF6L KCNB2 HS3ST3B1
OR2F2 POLR2D CYP2R1 RDH8 QTRT2 URB2 PACC1 CDH20 SOCS6 RNF40 RSL1D1 PRKAA2 PURG MIF ASMT IFNA6 RORB MADD OPRL1 NUFIP1 OR1F2P CDADC1 TBX19 IFI16 SENP5
AKAP8L RND3 CRYGB CLCN5 MEIS2 RPL21 LGALS4 NPAP1 FAM182B GPR107 HMGN5 TMSB10 MBOAT7 TIPARP TLL1 POPDC2 RPS7 STMN3 ATP5F1D TUBA1B ITGB1 CEBPB DUS4L ARIH2 NYX
TRMT61A SAGE1 FCGR1A MED27 CAMSAP1 TNNI3K HTR7P1 GRIK3 SPATA31C2 LOC100093698 PLA2G3 ID2B STX10 YRDC CDK17 GABRG2 FEM1B IPPK ITGB5 ZNF668 NR2C1 NRF1 UCHL3 BNIP2 NIN
KRT76 NAA50 TROAP H3-4 GTF3C5 PLP2 PRKAG2 MAGEC3 TOP3A RIPOR1 PACSIN3 PIK3R4 TRPC3 PPIA CDT1 RRP8 CLTC PCDHB17P METTL5 ARHGAP10 CSTF2 ZPR1P1 NEUROD2 NCLN GAPDH
WIZ SLURP1 CDH8 ITPR1 ECD CRYBA4 HTR7 KCND3 GPR75 CSNK1G2 FHL2 ATXN3 DNTTIP2 MPL FOSL1 FBXL18 TCP10L DLX6 HCRT UBC DDX28 MAPK4 RAD51 HOXD9 KRTAP1-3
